Gene set: TNIP1
Species: Homo sapiens
Database: Enrichr library LINCS L1000 CRISPR KO Consensus Sigs
Set type: genes differentially expressed after knockdown, knockout, mutation or overexpression of the named gene
Resource: https://maayanlab.cloud/sigcom-lincs/#/Download

Up-regulated or higher (247):
ABCC3, ABCF3, ABHD2, ACSL1, ACSL3, ACTN1, ACTN4, ADCY9, ADGRG2, AEBP1, AGAP1, AKAP17A, AKAP8L, AKAP9, AKIRIN1, AKR1C1, AKR1C2, AMDHD2, AMOTL2, ANKRD11, ANKRD12, APMAP, AQP3, ARID1A, ARID4B,
ATG2A, ATP1B1, AUTS2, AZGP1, AZU1, BAZ2A, BCL3, BICD2, BRD2, BRD4, CAP2, CBX6, CCDC85B, CCL4, CCN2, CCND1, CCNL1, CD9, CEP350, CFD, CHD1, CHD4, CHI3L1, CHKA, COL16A1,
COMP, CREB1, CRK, CRYAB, CSNK1E, CTSD, CTSZ, CUX1, CXCL8, CYBA, CYP4B1, DEGS1, DENND1B, DLC1, DNAJA1, DNMT1, DSP, DUSP4, DUSP5, EFNA1, EIF1AX, EIF4G1, EIF4G3, ELN, EMP1,
ENC1, EPS8L2, EZR, FABP4, FAP, FHL2, FN1, FNDC3B, FOXC1, FOXO3, FRS2, FTH1, G0S2, GAREM1, GATAD2A, GLUL, GNA11, GOLGA8A, GRK2, GSPT1, HBEGF, HIP1, HLA-DQA1, HMOX1, HNRNPA0,
HP, HSPA1A, HSPH1, ID2, IFI27, IFRD1, IGHMBP2, IL1B, INSR, IRAK1, IRF7, IRS1, ITGA6, ITGBL1, ITPR3, JMJD6, KDM2A, KDM6A, KDM6B, KIF14, KIF5B, KLF13, KLF5, KLF6, KLHL21,
KMT5B, KRT14, KRT15, KRT17, KRT19, KRT23, KRT7, LAMB1, LAMB3, LHFPL2, LPCAT1, LRP5, LRPAP1, LTBP2, LTBP3, LTF, LUC7L, LY6E, MAPK8IP3, MARK2, MBP, MED13, MGP, MICAL1, MMP2,
MTA1, MTCL1, MXRA7, MYC, NAA15, NAPA, NBPF10, NCK2, NCOA3, NFATC3, NFKBIA, NNT, NPC1, NPIPA1, NR4A2, NSMF, NVL, NXF1, PAPSS1, PDE4DIP, PDPK1, PENK, PER2, PERP, PHACTR2,
PLAAT3, PLAUR, PLK2, PMP22, PNN, PPFIA1, PPL, PPP1R15A, PRKCZ, PRNP, PRPF3, PSME4, PTER, PTPN13, PTPRE, RBP4, RC3H2, RGCC, RRAGC, RUNX1, RYBP, S100A11, S100A2, S100P, SERPINF1,
SERPING1, SETD5, SFRP4, SIK1, SIX1, SLC25A32, SLC2A6, SLC35D1, SLC38A1, SLC39A6, SLC43A3, SLIT2, SLPI, SMAD7, SNAPC1, SOX4, SPATA20, SPP1, SPRY2, SRRT, STEAP3, STK26, SUSD6, TACSTD2, TAGLN,
TBC1D9, TENT5A, TFAM, TGFBR2, THBS4, TIMP3, TMEM243, UAP1, UBE2S, UBR5, USP47, USP7, WASL, WBP4, WSB1, YBX3, ZBTB35, ZC3HAV1, ZCCHC2, ZKSCAN1, ZNF281, ZNF331

Down-regulated or lower (242):
IKBKE TP53I3 HPF1 DPYD SLC17A3 TIMM9 ZNF32 ECI2 BANK1 SCG2 PIP5K1B RPL29 MDH1 CDC42EP3 RPS5 AK4 ZG16 PCK1 VLDLR NMI TOX FABP1 DUOX2 TMEM176A CREB3L1
ROBO1 HLA-DOB RPL10A NMU MAL GINS2 PDGFRA STAR CYBRD1 NLRP2 PSIP1 SUCLG1 MS4A12 FABP7 ALCAM MTMR11 GREB1 PEG3 EAF2 GNAS ZDHHC6 JAM2 MYO1D EIF3D HAX1
TNIP1 SLC35A5 IMPDH2 NSG1 CLCA1 HEY1 MAGI2 EIF2D CD200 CDCA4 CR2 MAP2K5 NTS TFF3 ENO1 PDGFD GRIA2 TMSB15A ALDOB TNFSF4 SURF1 DNAJA3 LMO3 ZBED8 FEZ1
CXCL12 PFDN5 NIPSNAP1 HOXB5 CEACAM5 COX15 RPS17 CCNE2 DNAJC12 EIF3L ERLIN2 GSTM3 FDXR ATP5PD REG3A MAGEA3 COX7A2 ZMYM3 PFKL MT1F SLC26A3 TUBB2B MBOAT2 RHOT1 RNF144A
LRRC17 HMGN2 TCTN1 DPYSL3 TNFSF10 CAMK2N1 HOXB7 STON1 MDFIC ANO10 TYRP1 ADAT1 REG1B GATM COMMD8 AKT3 HPGD HSDL2 MRPL15 PLAGL1 LEFTY1 S100A7 DEFA6 PAIP2B DEFA5
WWOX DCT NES JCHAIN CDKN2C SELL HBB ADH5 DDIT4 ATP5F1C GLUD1 KYNU PSMB3 GCA SNX11 MAGEA6 EPHB2 ABCC4 LGALS1 POLE2 DLK1 CASP10 PDZRN3 CNIH1 PLPBP
MCTS1 ADGRE1 SERPINB9 ASH2L ANK2 COL4A5 RBMX PLAT PRPF4 ADAMDEC1 TCEA1 GYPC PRIM1 PMEL LAGE3 ERAP2 RPL36 CCT4 GLB1L2 ARHGAP6 PEA15 PBLD CD48 MRPL40 PGAP3
IFT27 CCNG1 UGT2B17 TMEM14B CHRNA3 SV2A THOC5 ALDH6A1 HILPDA TSPAN7 ABHD10 GIMAP4 PDZK1IP1 CEMIP GREM1 PCYOX1L PEX2 HLTF PRDX4 RALB MT1G IGFBP5 AGPAT1 MEIS1 ADRA2A
NUDT2 MT1HL1 KIFAP3 SULT1B1 DEPP1 RBP1 TMEM176B MAB21L2 NDUFB5 PRAME TMOD1 DUSP22 TRMT2B BDH2 SPTSSA SORBS3 MYCN CHN2 ACE2 NUP37 GAPDH CEACAM7 GPA33 SNCAIP IGBP1
PADI2 COPS4 OLFM4 RPL14 THYN1 EMX2 PPOX IER2 PSMD10 GRB7 PBX1 GIMAP6 DIRAS3 NHEJ1 APLP1 DAXX PLAC8
